Organism: Homo sapiens
Source: CM4AI KOLF21J CRISPRi Gene Perturbation Atlas, Harmonizome

Up-regulated genes (220):
TP53AIP1, MNX1, GLIS3, DNAI7, LYN, PPP1R3A, OR4M2, FOXS1, ABCC9, CXCL2, COX7B, HIGD2B, RET, CCNB3, ACTG2, OSBPL8, LCK, TAS2R19, LY75, MEI1, TBC1D3I, AP2M1, CYS1, HBG2, GP1BB,
EPPIN, CXCL1, KDM5B, TAS2R5, DQX1, POLRMT, NPIPA9, MRPS12, C5orf47, IL11, TNFSF13, VAV1, TUBB8, TCF21, RNF227, POTEF, GUCY1A1, TLE2, MEOX1, LPA, TERB1, MOS, SMIM23, TEX52, ACTL8,
GABRA6, PGR, OVGP1, PTX3, ZNF823, OXGR1, MYO3A, TMPRSS4, IRX4, H1-6, APOBEC3G, NPY2R, PRKG2, ISL2, TLR1, POU4F1, EZHIP, KCNV1, DALRD3, H3C4, CATSPERZ, PLCD4, TNFSF10, PRAM1, CHMP2A,
CLEC18A, CACNA1A, OVOL1, IFIT2, ST6GALNAC1, CYP1A2, VCX, SPTY2D1, ITLN2, TMEM196, OR2L2, MOCOS, NIPA1, ARID4B, EMC4, CDC25C, RGPD4, F8A2, MED29, SERPINE1, FER1L6, DBX2, CKAP2, KLHL6, ANO3,
PAX5, DUSP29, IL12A, PAX7, NCAPH, ZNF441, ZNF843, SCRN1, TEKT1, AKAP19, VWC2L, KCNK2, SCN7A, SLC10A5, SLC9A3, POU3F2, MIA, MAPK8, MTERF1, MPL, OR56B2, AKR1C8, ZC3H6, TNFSF4, RSPH10B2,
BTBD1, SPAG6, PHOSPHO1, TMPPE, PGC, LRRC15, C1orf141, ROBO1, ROM1, GSTT2B, IKBIP, GDF9, MEIKIN, GOLGA8Q, GADD45G, ARGFX, REG4, MMP12, P2RX2, NMU, H4C14, PDCD4, IL23R, FLI1, C1orf162,
DACT3, TMEM151A, PTGS2, CCR9, PRB4, IL12RB1, CCNO, CXCR4, MORC2, TSPO2, ACOX2, C10orf90, BATF, GTSF1, WFDC6, WDR7, RTL9, RBPJL, PON1, CIRSR, TCAP, MATCAP2, GALNT1, GFAP, ARHGEF25,
KCNJ4, GALR3, LHFPL1, COXFA4L3, PRSS38, TTLL2, TRABD, C1orf167, PRR20G, TMEM176A, OR56A4, ABHD18, ZNF236, ZNF678, PRSS22, CLNK, S1PR1, IGFBP3, TMEM275, UBE2L5, LOC107986837, CRYBA4, ZNF263, ARHGAP20, HIC1,
CERKL, DAXX, FBXW8, CLEC4F, BCAS1, CIMIP2C, JKAMP, PSTPIP2, PPP1R3C, ABTB1, FMOD, SPDEF, ESPNL, USP17L2, FLCN, SNAI2, CELA2A, INCA1, AFP, C16orf54

Silenced gene: TCEANC2
